Gene list: CPC002 VCAP 24H-mg-132-10.0
Species: Homo sapiens
Database: Enrichr library LINCS L1000 Chem Pert
Set type: genes differentially expressed after treatment with a drug or compound
Resource: https://clue.io/

Up-regulated or higher (182):
AASS, ABCA1, ABCA2, ACAD8, ACAP1, ADAM11, ADIPOR1, ADRA2A, AIMP2, AK2, AKR1B1, AMZ2, ANGPTL2, ANKRA2, ANXA2P1, AP2S1, APBB2, APEH, APMAP, APOE, APPBP2, ARG2, ARHGEF2, ARHGEF3, ASPA,
ATG10, ATP11A, ATP1A1, ATP5F1D, AURKA, BAP1, BBX, BCAN, BCKDK, BCL10, BFSP2, BGN, BMP7, BSPRY, BTBD3, BTD, BTN3A3, C11orf71, CACNG4, CACNG5, CALU, CAPRIN1, CAPZA2, CCDC59, CCDC81,
CCND1, CCND3, CCR3, CCR9, CD52, CD8B, CDC14B, CEACAM1, CEP72, CERS4, CHMP1B, CHMP6, CHST3, CILP, CLDN7, CLEC16A, CLN8, CNPY2, COL11A2, COL1A1, COPZ2, COQ8A, CRABP1, CREB3L1, CRKL,
CTTN, CYLD, CYP4F11, DCLK1, DENND5B, DHRS7, DICER1, DNAH6, DPT, DTNB, DUSP5, EDEM3, EMC7, ENPP1, EPHX2, ERG, ESR1, FBL, FBXL12, FBXO9, FDFT1, FGF5, FOSL2, FOXF1, GAPDH,
GLI2, GLRX3, GOLGA1, GPR22, HADHA, HBB, HCG4B, HEBP1, HEMK1, HFE, HLA-DRA, HLF, HLTF, HNF4G, HOMER2, HSD17B11, HSP90B1, HSPB1, HSPG2, HSPH1, IFT81, IGSF9B, INHBE, IQCH, IVNS1ABP,
JPT2, KCNJ12, KIF18B, LIMCH1, LOC644450, LOXL1, MAP2K2, MAP3K7, MAPKAPK5, MBNL1, MELK, MPIG6B, MRPL11, MVB12B, NFATC3, NOX4, NPC1, NREP, NUP62, PHGDH, PKP3, PNMA2, POLG2, POP4, PPID,
PRCP, PSIP1, PSMB8, PSMD9, PTK2B, PTPN13, RAC2, RER1, REX1BD, RITA1, RNF167, RNMT, SH3BP5, SKIC2, SLC19A4P, SLC37A4, SNX6, SPACA9, SPAG7, STIMATE, SYK, TAF4, TBC1D1, TCP11L1, TMEM230,
TMEM97, TPI1, UBE3B, UBQLN2, WASHC3, ZNF512B, ZNF586

Down-regulated or lower (112):
ACTL7A ADAM5 ADGRA2 AFF1 AGGF1 AGXT AKAP9 ALDH6A1 AMD1 ANAPC5 ANK2 APOBEC1 APOOL ARL1 ARPC3 ASB1 ATP6V0A1 ATP6V0E1 AURKA BCAR3 BCL6 BTF3P11 BTN3A1 CALM1 CCL22
CD14 CD82 CDC14A CDC14B CDC16 CEP290 CFLAR CHD3 CHI3L1 CHIC2 CHKB CHL1 CHST3 CIAPIN1 CMA1 CMPK1 CNOT4 COPB2 CPNE3 CSGALNACT2 CTAG2 CYP2A7P1 DAXX DEGS1 DEPP1
DKC1 DNM2 DSP DUSP3 DUSP4 EFCAB14 EFNA4 EIF1 ELF4 ELK4 EPB41L4B ERBB2 FBXO11 FBXW4P1 FGF2 FHL1 FPGT GFRA3 GPR161 GRM8 GUF1 HNRNPD IKBKB KCNK15 KIF22
KYAT3 L1CAM LAGE3 LSR MAPK13 MISP MLLT11 MSH6 MYL9 NUS1P3 OXCT1 PAICS PLCB3 PPP1R13B PRKACA PROS1 PSMG1 PTGER4 PTK2 RECK SEC63 SMNDC1 SSTR3 STX4 TMEM242
TOR1A TRAPPC6A WASF3 YRDC ZNF839 ZNF93 ZPBP ZRSR2 ZSCAN12 ZSCAN16 ZYX ZZEF1
